# AD-20-YO14_0.01uM

Organism: Homo sapiens
Source: Harmonizome dataset NIBR DRUG-seq U2OS MoA Box Gene Expression Profiles
Set type: drug perturbation
Association: gene-drug perturbation associations by differential expression of gene following drug perturbation
Measurement: gene expression by RNA-seq

Dose=0.01uM, Ars-1620 targeting KRAS (Novartis, 137003167)

Increased expression (17):
- TIMM8B (translocase of inner mitochondrial membrane 8 homolog B)
- RPL36A-HNRNPH2 (RPL36A-HNRNPH2 readthrough)
- RPS5 (ribosomal protein S5)
- UXT (ubiquitously expressed prefoldin like chaperone)
- LGALS1 (galectin 1)
- NNMT (nicotinamide N-methyltransferase)
- RPL11 (ribosomal protein L11)
- UPP1 (uridine phosphorylase 1)
- RPS14 (ribosomal protein S14)
- MRPL13 (mitochondrial ribosomal protein L13)
- RPL35 (ribosomal protein L35)
- NENF (neudesin neurotrophic factor)
- EIF3K (eukaryotic translation initiation factor 3 subunit K)
- NME1-NME2 (NME1-NME2 readthrough)
- NDUFB11 (NADH:ubiquinone oxidoreductase subunit B11)
- RPS3 (ribosomal protein S3)
- RPL18A (ribosomal protein L18a)

Link: https://pubchem.ncbi.nlm.nih.gov/compound/137003167
